Gene set: ASAH1
Species: Homo sapiens
Database: Harmonizome dataset LINCS L1000 CMAP CRISPR Knockout Consensus Signatures
Description: N-acylsphingosine amidohydrolase (acid ceramidase) 1. This gene encodes a heterodimeric protein consisting of a nonglycosylated alpha subunit and a glycosylated beta subunit that is cleaved to the mature enzyme posttranslationally. The encoded protein catalyzes the synthesis and degradation of ceramide into sphingosine and fatty acid. Mutations in this gene have been associated with a lysosomal storage disorder known as Farber disease. Multiple transcript variants encoding several distinct isoforms have been identified for this gene. [provided by RefSeq, Jul 2008] (NCBI Entrez Gene Database, 427)
Link: https://ncbi.nlm.nih.gov/gene/427
Set type: gene perturbation
Association: gene-gene associations by differential expression of gene A following perturbation of gene B
Measurement: gene expression by L1000 assay

Increased expression (250):
HSPA1A, FABP4, PLK2, YBX3, PLAAT3, SCGB2A2, NPTX2, ASS1, TFPI, SLC38A1, CHI3L1, DYNLL1, RNASE1, NOTCH2NLA, WASL, NELL1, SDC2, CP, AZGP1, SLC20A1, GULP1, SCGB2A1, SCGB1D2, ARHGAP29, SLIT2,
HP, G0S2, GADD45A, RGS4, NNMT, SERPING1, DNMT1, PHACTR2, RGS5, PLA2G2A, AXL, FNDC3B, ZC3HAV1, ANGPT2, MED13, ABCA8, CTSZ, GAL, IFIT1, IGFBP1, GNA11, SCRG1, SERPINB8, AKR1C2, TNFAIP6,
ELOVL5, SPON2, MGLL, THBS4, ZEB1, TGM2, PDLIM4, LYN, DDX3X, TYMS, THSD7A, PCOLCE, EMP1, ALDH1A2, TFPI2, POLR2D, DKFZP586I1420, MFAP5, IL6, HSPB8, PITX3, RTN4, SETD5, ISG15, GAREM1,
DKK1, PROCR, DEFB1, EFHD1, PTPRE, RHOBTB3, DUSP2, CDO1, TGFBI, LDHA, MX1, TFRC, SLPI, DNAJA1, SNAI2, NR4A2, TUBB6, ADGRF5, IER5, DUSP1, ANKRD12, MBOAT7, ELF4, AKR1C1, PEG3,
EMP3, KIF5B, FMOD, ACSL1, AHR, TP53BP2, MYO6, SPRY1, COL6A2, ATP1B1, ZBTB35, SPRY4, RAMP1, BRD2, CD36, ADGRG2, HOXC6, BTBD3, KRT18, ADH1B, LMNA, RC3H2, PHLDA2, IRF7, MGP,
CHI3L2, LCP1, RUFY3, XAF1, CACYBP, HSPH1, CDKN2C, SLC38A2, FADS3, ARID1A, CLEC3B, ARL4A, SCAF4, LAMA2, CCL13, UGCG, MED1, HSPE1, SLC26A2, ZNF83, MECOM, SPINK2, LPP, MS4A4A, TPPP3,
MYC, GPR88, SENP6, BTAF1, APOD, HSPA2, SETBP1, PMP22, ZNF423, PDGFD, DDR2, ATP11B, SH3BP4, KIF1A, SST, FOXD1, HOXB2, CUX1, TM4SF1, CPSF4, PI4KA, IFI44L, PKD2, RBMS1, PRC1,
LYPD1, TCERG1, RCAN2, PCNA, NFAT5, ADGRL4, NME3, NAV3, CNIH4, CXCL14, ESM1, IFI6, COLEC12, CTNNAL1, RNPS1, PXN, MAP3K8, FZD2, BRD4, GBA1LP, PERP, LAMA4, TNNT1, AMIGO2, NPR2,
NCKAP1, PLIN1, CALD1, TENT5A, CRABP2, FBLN2, IPO5, PTP4A3, VWF, RND3, MBL2, HSD17B2, FLT1, ELOVL2, DEGS1, SLC2A6, DUSP5, ZC3H12A, PEG10, CBX6, CA2, ANKRD10, H1-2, GCLM, TLK2,
DEPP1, LONP2, AHNAK, FADS1, IFRD1, U2AF2, F13A1, CFH, LRP8, CAV1, TOX3, KIF14, UGT2B4, BTF3P11, SPATS2L, PRRC2C, CBX1, TDG, SPEN, HNRNPA2B1, IDH3A, GABRE, ENC1, SERPIND1, MMP13

Decreased expression (250):
ASAH1, ADD3, JCHAIN, SORL1, PSAP, CXCL12, ALCAM, MT1F, CADM1, BHLHE41, NEBL, IL2RG, LUM, CSGALNACT1, SH3YL1, GPM6B, QDPR, KCNJ16, OLFM4, CALB1, CCL5, CTSS, EIF5A, LBH, ID1,
LYZ, PPBP, SPARC, PADI2, LTA4H, CEACAM6, RNF144A, GPNMB, MT1H, ACP5, PF4, NTRK2, CEACAM5, EPCAM, MT1X, MSRB2, ALDH5A1, CSTA, LY75, CTSB, FERMT1, SORD, GNPTAB, ERAP2, ANXA3,
CEMIP, PIP5K1B, NAT1, MT1G, TFF1, SCNN1A, GPD1L, ATP6V1B2, NKG7, TSPAN13, CDH1, PBX1, TYRP1, GZMK, FGFR3, FUCA1, CD74, MT1HL1, CD8A, IL7R, ITK, CPVL, POU2AF1, H1-0, ID4,
PAK1, SPOCK2, OPTN, LGALS3, GCA, CD247, ZBED2, PSMB9, CXCL9, PDGFC, GM2A, CST7, RRAGD, PRKCQ, GPX2, PRF1, KCNJ15, CHEK1, BAX, GSTP1, ADAMDEC1, SEL1L3, GZMA, TRMT2B, FCN1,
PEBP1, MAL, CD48, CYFIP2, ERLIN2, SNCA, TADA2A, RMND1, CMPK1, MT2A, CD3E, ANOS1, NPL, POSTN, PDIA3, LSM1, GZMB, ASCL1, UMOD, OAT, PIK3IP1, CSRP2, MOAP1, NKX2-1, DYRK4,
TTC19, FHIT, ACTA2, PRPF4, COG7, XPNPEP1, PLEKHB1, SELENOP, SLC6A8, BNIP3L, VCAN, LDLRAP1, FNTA, SERPINA1, TARP, CRELD2, ZFP36L2, IFI30, PCLO, NDRG3, CAPN3, CAST, TTC3, PTPRZ1, FGFR4,
ARRB2, SFTPA2, PIM2, LCK, MXRA7, WFDC1, S100A12, RCAN1, MPHOSPH8, MME, ID3, PLPBP, LEPROTL1, NCOA4, ESRP1, AKR7A3, ACP3, CLC, DNAJC12, DNTT, THYN1, MAX, IL32, KRT6A, DCXR,
ANO10, ADAT1, CAMP, MXI1, CYP27B1, THBS2, SFTPB, RAB2A, PSME1, EPB41L4B, RAB25, MT1E, ASH2L, DUOX2, BTN3A1, PMEL, KLRK1, SPCS3, LANCL1, S100P, NPC2, MSMB, AQP1, SLC1A1, CBR4,
RPS6KA1, EAF2, PCP4, ATP10B, ACE2, TKTL1, BANK1, LMCD1, PSMB8, DPEP1, METTL9, AP3M2, DCT, GZMH, DAZAP2, KRCC1, TG, TNIK, LRRN3, HOPX, POU4F1, EAPP, COX15, PYGB, BLNK,
ARHGAP15, ARMCX2, GATD3, IL15, GBP1, SLC25A12, SYT1, NIPSNAP1, CCR5, NLRP2, RFC2, PTHLH, TCEA1, CDH17, TCEAL1, TMEM50B, NEDD9, BCL11B, CASP1, CXADR, ARHGEF3, TMEM106B, SLC4A1, SERPINE2, BTN3A3
